Organism: Homo sapiens
Source: Enrichr library LINCS L1000 Chem Pert Consensus Sigs
Set type: genes differentially expressed after treatment with a drug or compound
Resource: https://maayanlab.cloud/sigcom-lincs/#/Download

Up-regulated or higher (246):
AAMDC, ABHD17A, ACTA1, ADD3, AEBP1, AKAP12, AKAP8L, ALCAM, ALDH4A1, AMDHD2, ANXA6, APOD, ARF5, ARMCX2, ASB9, ASPN, ATP2A1, ATP6V0E2, AURKAIP1, BGN, BHLHE41, BIN1, BSPRY, BST2, CAPNS1,
CBR3, CCDC81, CCDC85B, CCL5, CCN2, CCR2, CD8A, CD8B, CD9, CD93, CDK16, CDK2AP2, CGA, CHMP6, CILP, CIRBP, CKB, CLEC11A, CLEC2B, CLEC7A, CLIC3, CLNS1A, CNPY3, COL18A1, COL1A2,
COL6A2, COMP, COXFA4L2, CPVL, CRIP1, CRIP2, CRLF1, CST3, CTSV, CTSZ, CX3CR1, CXCL9, CYBA, DACH1, DALRD3, DDOST, DEPP1, DGKZ, DUSP22, EEF1A2, EFHD1, EHBP1L1, ELN, ENO2, ERP29,
EVL, EYA1, FASN, FIS1, FKBP8, FOXG1, FPGS, FPR1, GAMT, GANAB, GCHFR, GDPD5, GLG1, GNB2, GPX4, GSPT2, GSTM3, GSTT1, GTF2H4, GZMA, GZMB, GZMK, HEXB, HMGN3, HNRNPL,
HOXB13, IDH2, IFI30, IFIT1, IFITM1, IL7R, IMPA2, INSR, ISG15, ISYNA1, ITFG1, KLRK1, KRT13, KRT17, LAMP5, LGR5, LIG1, LILRA2, LIMCH1, LMNB1, LTB, LTBP3, LTF, LUM, MAGEA1,
MAGEA12, MAGEA3, MAGEA6, MAGEF1, MARCKSL1, MB, MDK, METRN, MEX3D, MFAP2, MGP, MME, MMP2, MNAT1, MYB, MYBPC2, MYL5, MYL6B, MZB1, NDN, NELL2, NES, NID2, NKG7, NME3,
NOSIP, NOTCH3, NPC2, NPY1R, NREP, NRGN, NRN1, NSMF, NUSAP1, NVL, OAZ2, ODAM, OGFOD3, PACS2, PAK1, PBX1, PDAP1, PDE10A, PENK, PFKL, PGGHG, PIH1D1, PKM, PLAAT3, PLBD1,
PLK2, PLPP2, PODXL, PPP1R1A, PRKCZ, PRR7, PSAP, PTGES, PTGS2, PTP4A3, RAC3, RBM47, RFNG, RGS5, RHOB, RPA3, RPAIN, S100A12, S100A4, SAMHD1, SCAND1, SCYL3, SDF2L1, SDF4, SELE,
SERPINI1, SH3TC1, SHB, SHTN1, SIX1, SLC6A8, SMARCD2, SMCO4, SMYD3, SORT1, SPINT2, SREBF1, STC1, STEAP1, STK26, SULF1, SUPT3H, SUV39H1, SVIL, TAF10, TCIRG1, TGFB3, THBS4, TIMM17B, TLR4,
TMC6, TNFAIP2, TNFSF13, TNNC1, TNNI1, TOR3A, TWF2, TYMP, U2AF1, UCP2, USP11, UVRAG, VEGFB, VPREB1, WDR13, YPEL1, ZBTB18, ZCCHC24, ZNF423, ZNF428, ZNF467

Down-regulated or lower (247):
AADAC, ABCA8, ABCB1, ABLIM1, ADAM9, ADAMDEC1, ADAMTS5, AHNAK2, AHR, ALAS1, ALDH1A1, ALDOB, ANPEP, ANXA1, AOC1, AOX1, APOA1, APOB, AREG, ARHGEF12, ASXL2, ATF3, ATP2B1, ATXN7, AUP1,
AZIN1, B4GALT5, BCL2A1, C1QA, C1QB, C3, CADM1, CD163, CD164, CD44, CD82, CDC42EP3, CDO1, CDS1, CEACAM1, CEACAM5, CHL1, CLIC5, COBL, CREB3L2, CXCL12, CXCL2, CXCL3, CYP3A5, DAAM1,
DDX39A, DEFA5, DEPTOR, DLC1, DMD, DMXL1, DRAM1, EFNB2, EGFR, EHBP1, ELF1, ELOVL2, EMP1, EPS8L1, EXPH5, F3, FABP1, FABP5, FGB, FGFR2, FJX1, FKBP4, FNDC3A, FOSL1, FOXD1,
FOXO1, GABRE, GADD45A, GALNT3, GATM, GC, GCNT3, GLS, GOLIM4, GRAMD2B, GRB7, GREB1, GREM1, GRIA2, GSTA1, HLA-DQA1, HMGCS2, HMOX1, HOPX, HPGD, HS2ST1, HSD17B6, IER5, IFRD1, IL17RB,
IL1R1, ITGA6, ITIH5, KLF10, KLK10, KLK8, KRT20, LGALS3, LGALS4, LGR4, LIMS1, LYVE1, MAF, MAMLD1, MAN1A1, MAP4K3, MARCKS, MATN2, MED1, MEIS1, MFAP5, MGLL, MID1, MT1M, MYO1D,
NCKAP1, NPIPB3, NRCAM, NT5E, OSBPL10, OSBPL3, PALMD, PCK1, PCNA, PCP4, PDZD2, PDZD8, PDZRN3, PEG3, PELI1, PID1, PIPOX, PLA2G2A, PLAT, PLXNC1, PMP2, PRUNE2, PTCH1, PTGER2, PTPRN2,
PXN, RAB1A, RALB, RALGPS2, RASGRP3, REG3A, REL, RELN, REXO2, RGCC, RGS1, RHOBTB3, RPS6KA3, RTN4, RUBCNL, RUNX1T1, S100A14, S100B, SAMD4A, SAMSN1, SASH1, SCAF11, SCAF4, SCGB1D2, SEC24A,
SELENOP, SERPINA1, SERPINA5, SERPINB2, SFRP1, SGCE, SIK1, SIRPA, SKAP2, SLC1A3, SLC26A2, SLC26A3, SLC2A5, SLC30A1, SLC7A1, SMAD1, SMAD5, SMPDL3A, SNAI2, SORBS1, SORL1, SOWAHC, SPINK1, SST, STAM,
STAP1, STK10, STK17A, STON1, SYBU, TAOK3, TBC1D8B, TCF21, TCIM, TEAD1, TFF3, TFPI2, TFRC, TGFBI, THBS1, TIMP3, TLE1, TLE4, TLK1, TMEM100, TMEM131, TMEM176A, TMEM176B, TMEM255A, TSLIG3A,
TSPAN12, TSPAN5, TSPAN7, TUBB2A, UBR4, UGCG, UGT2B28, VNN1, VSIG4, WASHC4, WASL, WLS, WT1, YAP1, ZBTB20, ZFP36L2, ZG16, ZNF331, ZNF551, ZNF586, ZNF652, ZNF83

Gene list: SKF-38393
